Gene set: GSE101336 1 V 0 DECITABINE MOUSE
Species: Mus musculus
Database: Enrichr library RummaGEO DrugPerturbations 2025
Study: GSE101336
Set type: genes differentially expressed after treatment with a drug or compound
Resource: https://rummageo.com/

Up-regulated or higher (1386):
Ttyh2, Son, Alg10, Adipor1, Npas2, Cldn18, Pou2af3, Id1, Sh3tc1, Slc66a3, Drc10, Hcfc1, Nudt5, Gripap1, Myl6b, Hadha, Abi2, Rilpl2, Npc2, Rab17, Rnd3, Ccdc181, Ltbp3, Ccdc159, Gabra1,
Atxn2, Peli3, Cotl1, Golga2, Plod3, Gtf3c5, Foxo6, Ano8, Tm4sf1, Tfrc, Tada3, Morn5, Spata7, Me1, Polr2a, Cenpt, Ccr4, Mgmt, Sec24b, Trim71, Ahcyl1, Ptchd1, Gapdh, Hdac6, Klhl26,
Cpne5, Mettl9, Galk1, Wdr19, Rp9, Dedd, Nisch, Entpd5, Clk2, Iars2, Ell, Pla1a, Zmiz1, Jmy, Rab7b, Prr12, Fbln2, Gnai1, Erc1, Cx3cl1, Mrtfa, Ifnlr1, Fbxo28, Tnfsf15, Dhrs7,
Slc17a3, Spocd1, Lnx2, Radil, Heatr5b, Top6bl, Whamm, Ascc2, Dhrs3, Lrrd1, Tut7, Arl13b, Pot1a, Nup210l, Nrg2, Zranb3, Avil, Gpr39, Ahnak2, Dhrs1, Prr13, Dcst1, Ss18l1, Rara, LOC728743,
Hes6, Isg20, Anks4b, Lrrc8d, Sqstm1, Ets1, Tff1, Tspan33, Il13ra2, Wbp2, Maob, Cblb, Per2, Krt80, Clcn3, Mettl21a, Arvcf, Spesp1, Atg4d, Epha4, Mab21l3, Numbl, Or5au1, Sik2, Ubald1,
Pea15a, Bex3, Cyb5r1, Myo1g, Dclk2, F11r, P4ha2, Abcc3, Pcdh9, Cpvl, Zfp148, Brpf3, Slc44a2, Ppfibp2, Smad6, Enkur, Syt17, Slc38a3, Necap1, Abl1, Bend6, Foxj1, Rab38, Pierce1, Acmsd,
Hacd2, Mip, Mkrn3, Fzd8, Usf3, Ift56, Dnm2, ZNF438, Mphosph6, Setd5, Tor1aip2, Cisd3, Evi5l, Spidr, Tjp1, Pkm, Ugdh, Lmo7, Lrrc46, Rnf207, Lonp1, Cited2, Angptl8, Rdh10, BOD1L1,
Slc17a2, Syngap1, Vldlr, Icam1, Birc2, Plet1, Srgap3, Snurf, Wdfy1, Ndrg3, Ppip5k1, Cep19, R3hdm1, Zc3h12a, Sowahb, Mfn1, Rnf6, Ankzf1, Zfyve1, Impa2, Pla2g12a, Efhc1, Bmal1, Matcap1, Atxn7l1,
Wdr1, Midn, Tmem231, Scn2a, Dennd2c, Zkscan5, Sertad2, Ppp1r26, Lamb3, Nek4, R3hdml, Hrh1, Ttc16, Alpl, Igsf8, Bcor, Chn2, Snap47, Trim6, Hsd17b14, Mark4, Slc17a7, Grpel2, Hps5, Angpt2,
Pfkfb3, Supt5, Clmn, Pgm1, Glra3, Unc5b, Maff, Hunk, Atp9a, Plppr2, Stk36, Sart3, B4galt3, St6gal1, Plod2, Agfg1, Mxi1, Sltm, Fam50a, Kctd9, Skil, Pi4kb, Cpeb4, Arsb, Polm,
Coq4, Chp1, Ago2, Tnks, Bag2, Syngr3, Kdm6b, Cdc42ep2, Mroh2a, Cebpb, Trappc6a, Cryzl1, Dyrk1a, Slc12a9, Wdr35, Cfap47, Fbxl19, Il1rn, Zfp90, FTL, Ackr3, Lad1, Rsbn1, Wdr81, Prr14l,
Igf2bp2, Cfap300, Fam184b, Resf1, Slc6a6, Aars2, Arrb1, Htr1b, Zcwpw1, Dmtn, Dlg3, Gtpbp6, Galc, Wwc2, Zfp106, Stambp, Septin11, Cda, Mdh1b, Krt20, Tbc1d23, Gnas, Adam15, Ilf3, Cbln3,
Afg3l2, Ndrg1, ZNF777, Dnajc5, Mab21l4, Krabd3, Apela, Adamts4, Cyp46a1, Tmem95, Trim40, Stk10, Rabl6, Strip1, Dusp10, Orai2, Dspp, Hspa1l, Lypd1, Hdac7, Lyplal1, Zfhx2, Lrguk, Tmt1b, Ppp1r3f,
Mfsd1, Etnk2, Rnf208, Ampd3, Usp49, Khsrp, Rem2, Kif27, Sap130, Tmem230, Sap30, Bsg, Usp21, Bend4, Ak4, Nyap1, Smim14, Pde6d, Efna3, Tanc2, Cib1, Gpatch2, Zfp513, Acy3, Sod1,
Bag3, Mtmr11, Brpf1, Naif1, Trpm5, Xpnpep1, Mok, Cep170b, Stc2, Pik3r1, Phf20, Rassf10, Tdrkh, Vps37b, Arl6ip5, Brme1, Cdc73, Arhgap21, Mro, Ca12, Hdgf, Serpinf2, Fndc4, Kidins220, Sh2d4a,
Trpv3, Tbc1d10b, Cyren, Rbpms, Inf2, Slc30a9, Supt7l, Msi1, Aak1, Prelid2, Srcap, Sf1, Man2b2, Kmt5a, Brox, Duoxa2, Cacna1g, Zc2hc1a, Tbc1d24, Fscn3, Emsy, Iqsec1, Gak, Fam20c, Ctnna1,
Pecr, Slc17a1, Pafah1b3, Phyhip, Gnaz, Epn3, Sike1, Washc5, Lrp2, S100a3, Wdr31, Ccl20, Igsf11, Grsf1, Plxnb2, Pld2, Etv3, Nek1, Rictor, Bnip3, Zfp821, Bnip3l, Adm, Cchcr1, Arhgef11,
Khnyn, Tars3, Dpp7, Nme5, Cdk18, Sema6b, Syce2, Hamp, Satb2, Fyttd1, Cacna1h, Sox2, Tmem131, Clasrp, Klhl3, Elk1, Smtnl2, Alb, Etfdh, Prr36, Pdgfa, C2cd3, Mix23, Ing2, Tet2,
Smpd1, Soat2, Hcn2, Copg2, Zbtb7c, H1f4, Pim2, Rap1gds1, Adgrb2, Dnajb4, Slc67a2, Xrcc1, Pawr, Tcf25, Tbccd1, Tomm34, Adh7, Tfg, Odad3, Poldip3, Grin2d, Sars1, Sema3e, Cdyl2, Spice1,
Ino80d, Cox7a1, Hgs, Kansl1l, Sipa1l1, Phc1, Acot7, Agl, Ajuba, Nlrc4, Ccnt2, Smarcd3, Vopp1, Il5ra, Txndc2, Gatad2a, Dixdc1, Lxn, Kif21b, Mllt10, Mpp2, Dock6, Plekha2, Lrrfip1, Egln1,
Enah, Megf8, Sfswap, Acot11, Arhgef10, Mrps21, Rnf128, Cybrd1, Desi2, Scrn1, Tnip1, Fgf13, Vps26b, Rmi1, Ubxn4, Kdm4b, Hgfac, Rassf5, Dpy19l1, Samd8, Fign, Flt4, Aldoa, Cgn, Tafa5,
Prex2, Fam53c, Nub1, Git2, Bbs7, Pde7a, Trp53inp2, Tnpo3, Tmem79, Fat1, Cacnb3, Arpc2, Zmynd11, Itpk1, Rtl6, Pgk1, Drc2, Eif2d, Slco3a1, Wdr26, Foxa1, Usp30, Tmem116, Kctd3, Zic2,
Cdc42bpa, Hnrnpul1, Hdac3, Lif, Dctn1, Egfr, Adm2, Ripk3, Gzf1, Olfm2, Dmrt1, Stam2, Dpf1, Dlx4, Rabl3, Bcar1, Napb, Vps4b, Hpx, Myo1b, Ankrd50, Ciart, Map4k1, Galm, Tomm6,
Agfg2, Atp6v1a, Fgfr2, Sdr42e1, Gc, Il22ra1, Kmt2b, Raph1, Bcl9, Ascl2, Ccn1, Mideas, Jmjd6, Ccng2, Atp11b, Psma4, Tnr, Axl, Csf3, Chchd6, Bmp2, Gad1, Ankrd17, Rhpn1, Evc,
Pfkp, Ap4m1, Herc3, Cdkl2, Prelid1, Snx4, Gbe1, Hydin, Brap, Nphp3, Kdm5b, Slc26a4, Meltf, Pde4c, Tctn2, Aamp, Ncoa6, Tsnaxip1, Kank2, ZNF395, Ddah1, Etv3l, Pcgf3, Ndufv3, Crtc2,
Agpat5, Stk32a, Smarca4, Zbtb10, Dock5, Tmem253, Cfap69, Basp1, Cspp1, Ripor1, Ikbke, Pax2, Usp40, Flnb, Cep350, Hcn1, Aldh3a1, Gfm2, Pogz, Vps18, Stag3, Slc45a3, Me2, Eif5a2, Tsc22d2,
Zbtb7b, Amn1, Fnbp1l, Luc7l2, Bicd1, Efcab12, Spire1, Kif3a, Zbtb18, Lrch3, Rora, Dync1i2, Cntd1, Vps8, Gsto1, Capn2, Safb2, Hk1, Bmp4, Ifnar1, Wdr53, Suclg1, Chrna2, Efemp1, Myom3,
Snrnp200, Proser1, Tmem184c, Atxn1, Trp53bp1, Rrbp1, Nckap1, Duoxa1, Dscaml1, Ttc12, Cnot7, Prkcsh, Vnn1, Wdcp, Chd8, Edf1, Rnf223, Zswim8, Duox2, Mast1, Apobr, Poli, Fhit, Prlh, Tbc1d25,
Meis3, P4ha1, Unc13a, Dhx34, Dlgap4, Snx15, Dars2, S100a13, Foxj2, Igsf23, Bche, Nfib, Tert, Aass, Pdk3, Rubcn, Capg, Hsd17b2, Ddx59, Slc16a3, Tnk2, Actn4, Ube3b, Zc3h13, ZNF449,
Ccdc50, Myo1c, Tpcn1, Tnfaip2, Arhgef17, Gabrg1, Junb, Ddx39b, Hao1, Gpc2, Casp6, Lyrm4, Kansl3, Nectin2, Cox17, Agbl5, Chrm4, Zdhhc9, Ptges, Tcaf1, Veph1, Pou2f2, Hhat, Ninl, Mzf1,
Egln3, Polk, Zfp654, Klf4, Jund, Slc75a1, Mrgpre, Ankrd37, Slc1a2, Dlk2, Xpnpep2, Ppp1r13l, Atxn2l, Pde4a, Rps27a, Fbrsl1, Sp8, Nr1h2, Mef2d, Sh3bp4, Itga2, Zc3h3, Dyrk1b, Magi3, Rab3gap2,
Tmsb10, Csrp1, Cln3, Rnf126, Gckr, Rbm33, Angptl6, Rnf183, Atp6v0a1, Itsn1, Ctse, Mlph, Seh1l, Spz1, Sptbn2, Mylk, Trim46, Prkar1b, Mapk4, Maoa, Asb1, Intu, Gatad2b, Plekhb2, Zbtb21,
Slc6a8, Daw1, Kcnn1, Gpr137c, Ckap5, Prrg1, Epm2a, Samd14, Hcfc1r1, Ctdsp1, Scaf4, Got2, Myo15a, Dhtkd1, Dcun1d4, Fabp5, Fam168a, Id2, Fam193a, Rgl3, Kifap3, Ash1l, Exoc4, Tpi1, Ppp1r15a,
Lcn2, Agap1, Tlcd5, Rprd2, Lrp10, Pip5k1a, Pex6, Il19, Aplp1, Arhgap40, Hilpda, Tmem74b, Nedd4l, Ccdc71l, Eps8l3, Slc35a5, Plaur, Atp6v0d1, Eva1a, Pax9, Fbrs, Mthfd1l, Katnal2, Arhgef28, Csnk1e,
Zc3h4, Fn1, Edc4, Gata4, Fam161b, Sfmbt2, Kctd16, Pgbd5, Dnaaf5, Mdm4, Micall2, Slc7a2, Shroom1, Sox11, Cadps, Sh3yl1, Rhof, Bicra, Ints7, Atxn7l2, Fignl2, Mxd1, Lmo4, Nfkb1, Immt,
ZNF558, Cc2d1a, Pask, Ciz1, Topaz1, Ptprn, Cog7, Kctd11, Rfx1, Sra1, Irak2, Dnal1, Abcg2, Gdi1, Bag6, Fosl2, Bcl7b, Ampd2, Chmp2b, Smox, Nudt18, Itpripl2, Myh9, Slc6a19, Fmn1,
Bbln, Rnf181, Rmdn2, Larp4b, Nnt, Hcn4, Clic6, Tlr2, Snapin, Lhfpl4, Stk11ip, Ilf2, Erich2, Ptgs1, Krt19, Parm1, Tnfrsf11b, Apob, CYP21A2, Traf6, Fbxl18, Kif7, Ltn1, Mroh1, Slc27a4,
Fscn1, Tom1, Slco4a1, Smim11, Atp5po, Cdh10, Scaf1, Tmem177, Slc39a13, Mgarp, Prkab2, Nagk, P2ry2, Dgat2, Fbxl12, Exd1, Kcnc3, Ttc6, Sgpp2, Vps39, Zfp827, Eml6, Cnnm3, Bcl2l13, Fzd7,
Vegfa, Mapre3, Klhdc1, Ifitm10, Rxfp3, Prrc2a, Pdlim2, Padi1, Eif4ebp1, Higd1a, Dusp18, Gdpgp1, Natd1, Odf2, Pmpcb, Sptan1, Adnp, Rab3b, Gtf3c1, Cpap, Rab3a, Myh7b, Cnppd1, Zan, Iqcn,
Pdk1, Fhad1, Fam32a, Prpf40b, Notum, Masp1, Gmppa, Mark2, Phf3, Ier5, Mta3, Ube2q1, Afp, Lgr6, Pxdn, Nvl, Zfp710, Sap25, Cep170, Arfgef2, Taok3, Lmln, Ccl2, Tnip3, Vstm5,
Tssc4, Ssh1, Elmod3, Usf1, Opa1, Chpt1, Ero1a, Radx, Lrp2bp, Vangl2, Card19, Slc11a2, Tnf, Mctp1, Atoh8, Wls, Imp4, Nup214, Cmip, Qser1, Nadk2, Soat1, Pgam1, Pigz, Trip6,
Arhgap33, Trip10, Chsy3, Tjp2, Brd3os, Dennd2b, Lrig1, Abhd18, Pklr, Rcor3, Ndrg2, Cpox, Nfrkb, Zswim5, Slc39a4, Nqo2, Smg7, Cyp2s1, Vps37a, Igfbp7, Abcb6, Septin8, Adra1b, Gng7, Gpr37l1,
Cnot12, Aire, Clpb, Hk2, Nr1d1, Gipr, Samd4b, Klhl13, Ptgs2, Scn8a, Phka1, Pan3, Klhl12, Supt20, Camsap3, Prpf8, Endod1, Bhlhe40, Pgf, Specc1, Clasp1, Sertad1, Grhpr, Garin1a, Prdx5,
Mrpl45, Dcaf6, Nabp1, Arrdc3, Pcbd2, Slc9a5, Nox1, Rnf19a, Adarb2, Ccdc120, Plcg1, Bbs9, Catsperd, Sec61a2, Ppp1r7, Myt1l, Eprs1, Myof, Tjap1, Sdccag8, Zmynd8, Nfkbiz, Suco, Lkaaear1, Wsb1,
Ctxn1, Enkd1, Ecsit, Zfp507, Pfkl, Ppme1, Fam162a, Tsc22d4, Ift57, Sytl2, Sall3, Mttp, Cdkn1a, Nos2, Alkbh5, Lrrtm2, Acot8, Krt12, Abcc1, Atg9a, Tns3, Ubl5, Klf7, Smarca2, Optn,
Slc22a14, Rhoc, Oga, Dcaf17, Sall1, Atp11a, Zc4h2, Phldb2, Glmp, Fam13b, Ids, Tbkbp1, Hic2, Cntrob, Picalm, Cobll1, Nuak2, Fbxo36, Acbd6, Amotl2, Rnf39, Cux1, Rdh5, Fev, Jdp2,
Prrc2c, Keap1, Zic5, Kifc3, Atp2b4, Slco2a1, Mif, H3c13, Psca, Odaph, Adgrl2, Gcn1, Slc38a7, Dppa4, Evl, Ankrd11, Samd9l, Rhbdd1, Kdm2b, Pou2f1, Rbpj, Prkcd, Ucn, Insig2, Cdc42bpb,
Neurl3, Bdh1, Cnot3, Syt14, Tbl2, Vil1, Vps33a, Fntb, Pnrc1, Gon4l, Pkhd1, Itgav, Mllt11, Osgin1, Prkn, Fgd3, Gata3, Abcd3, Gigyf1, Stau2, Epdr1, Golgb1, Aim2, Ddx55, Abcb9,
Fut7, Rfxap, Atg2b, Kalrn, Omp, Ogt, Cd81, Igf2r, Tbx3, Dlx3, Smap1, ZNF646, Itpkb, Pxn, Pigq, Mycl, Stim1, Snrpn, Iba57, Bbs1, Zfpm2, Kdm3a, Synj1, Cdkn2d, Crim1,
Dipk2a, Gsk3b, Mef2b, Myh15, Pebp1, Lgals3, Them6, Cideb, Tpr, Nrg1, Niban2, Id3, Hr, Iqcg, Phf1, Adnp2, Ass1, Stambpl1, Mbd6, Myo7a, Slc2a1, Csf1, Tmem8b, Sf3b1, Scube3,
Ggn, Ocrl, Dmtf1, Zfp428, Fam124a, Nostrin, Lonrf2, Proser3, Prdm10, Wdr7, Rnf25, Ncam1, Rab3gap1, Arhgef5, Ipo9, Rgs16, Ier3, Gys1, Plekhm3, Fam114a2, Ddit4l, Dap, Pparg, Prkar2b, Stxbp1,
Ttc21b, Tecr, Cfap90, Akip1, Asxl2, Setd1a, Capn5, Trip12, Mapk3, Rnd1, Clybl, Gsg1l, Lrfn1, Map2k7, Abca2, Mov10, Mettl25b, Aaas, Hdlbp, Ly96, Chd3, Mgst2, Csf2, Fam117b, Lrp1,
Ldha, Slc35b4, Phf21a, Pcyt1a, Vdac1, Arhgap23, Slc29a4, Zfp532, Ablim3, Tctn1, Sccpdh, Ube2h, Prcc, Zswim4, Parp8, Tax1bp3, Ap5z1, Bcl7a, Flna, Yeats2, Pla2r1, Raver1, Plec, Acp6, Sord,
Fgf1, Arl8a, Cd55, Kri1, Slc17a4, Nampt, Bahcc1, Trim3, Ccdc92, Cdc37, Copg1, Camsap2, Nacad, Plpp7, Atp6v1b2, Slc12a7, Abcc5, Cyb5r3, Gabpa, Cubn, Zfp512, Clcf1, Serpind1, Ets2, Ubap2l,
Zswim6, Rabgef1, Retsat, Ccp110, Spmip3, Tnfaip3, Pkp2, Eps8l2, Setd7, Pnpla6, Slc12a5, Susd4, Ppip5k2, Col27a1, Chst15, Osbpl3, Ptpru, Rufy3, Pik3c2b, Smad7, Ccdc177, Slc25a34, Fhod1, Nt5e, Nek3,
Stx6, Nfkbia, Cnnm4, Zcchc8, Cdc14b, Serpine1, Rcor2, Yap1, WASHC2C, Slc23a2, Doc2a

Down-regulated or lower (838):
Abcc9, Abhd15, Abhd17b, Acan, Ace, Acer2, Ackr1, Ackr2, Aco1, Acsm3, Acss1, Adam19, Adamdec1, Adamts14, Adgre1, Adipor2, Adprs, Ahcy, Aif1, Ak1, Akap7, Aldh1a3, Amigo2, Anapc16, Angpt1,
Ank2, Ank3, Ankrd54, Anpep, Anxa11, Aoah, Ap4s1, Apcdd1, APOBEC3H, Aqp1, Aqp2, Aqp5, Arcn1, Arhgap15, Arhgap25, Arhgap27, Arhgap28, Arhgap30, Arhgap32, Arhgap4, Arhgap9, Arhgef15, Arhgef19, Arhgef6, Arl1,
Arl11, Arl4a, Armc12, Armcx2, Aspn, Atf7ip2, Atg5, Atp2b1, Atp5pd, Atp8b4, Aurkaip1, Azin2, B2m, B3galnt1, B4galnt4, B4galt4, B4galt6, Batf, Bcl2, Bet1l, Bin2, Blmh, Bmal2, Bok, Bpifb4,
Btc, Btk, Btnl9, C1qa, C1qb, C1qc, C2cd5, Ca13, Ca8, Cacna1a, Camk2b, Capn6, Capza1, Casq2, Cbl, Cbr3, Ccdc141, Ccdc28b, Ccdc3, Ccdc88b, Ccdc91, Ccl22, Ccm2l, Ccnd2, Ccr1,
Cd101, Cd180, Cd2, Cd200, Cd200r1, Cd22, Cd248, Cd274, Cd300a, Cd300lg, Cd33, Cd48, Cd52, Cd53, Cd6, Cd74, Cd80, Cd83, Cd84, Cd86, Cd9, Cdc26, Cdc42, Cdc42se2, Cdc50a,
Cdh9, Cdk14, Cdk5rap3, Celsr2, Cenpv, Cep85, Cers4, Cfap144, Chd9, Chrd, Chrm2, Chst13, Ciita, Cldn2, Cldn7, Clec5a, Clec7a, Clec9a, Clip3, Clpx, Clstn2, Cmas, Cmpk1, Cmpk2, Cmtm6,
Coil, Col14a1, Col5a2, Commd1, Copb2, Cops7a, Coro1a, Cox7a2l, Cped1, Cplx2, Cpne3, Cracr2a, Creb3l4, Crip2, Csf2rb, Csrp2, Ctsh, Ctsk, Ctss, Cul9, Cxcr4, Cyb561, Cyfip2, Cyp19a1, Cyp27a1,
Cyp51, Cyria, Cysltr1, Cysltr2, Cytip, Dapk1, Dchs1, Dcp1b, Ddhd1, Ddx10, Ddx50, Decr1, Dennd11, Dennd4a, Dera, Dgkh, Dhrs7b, Dipk2b, Diras2, Dmrta2, Dnaaf3, Dnajc10, Dock10, Dock2, Dok6,
Dpp4, Dram1, Dtx4, Dusp2, Dzip1, Ebf1, Ebi3, Ecpas, Ednrb, Efcab3, Egflam, Ei24, Eif3e, Eif3i, Eif3j1, Eif4a1, Eif4g3, Elapor1, Elovl5, Emg1, Emid1, Emp2, En1, Enpp1, Entpd1,
Nbl1, Ephb2, Ephx4, Epn1, Eps15, Eps8, Epsti1, Ergic2, Errfi1, Evi2a, Evi2b, Ezr, F13a1, Fads1, Fads2, Fads6, Fam167b, Fam53b, Fance, Fbln5, Fbn1, Fbxo22, Fbxo9, Fcer1g, FCGR1A,
Fcrla, Fes, Fgd2, Fgfr1op2, Fgfr4, Fggy, Fgl2, Fgr, Fkbp4, Fkbp5, Fli1, Flt3, Fmr1nb, Foxg1, Foxl2, Frem1, Fsd1, Fst, Fyn, G6pdx, Galk2, Galnt17, Galnt6, Gas1, Gas7,
Gata5, Gcat, Gdpd3, Gfra2, Gfra4, Gfus, Ggh, Gimap1, Gimap4, Gimap8, Glce, Gli2, Glo1, Glrx3, Glt1d1, Gmfg, Gna14, Gna15, Gng10, Gng11, Gng2, Gnptab, Golim4, Golt1b, Gpc4,
Gpihbp1, Gpr132, Gpr171, Gpr173, Gpr34, Gpr65, Gprasp3, Gprc5b, Gpx4, Gpx8, Gria3, Grik5, Grk3, Gucy1a2, Gulp1, H2aj, Hacd3, Hck, Hcls1, Hdac1, Hebp1, Hepacam2, Hfe, Hgh1, Higd1b,
HLA-DMA, HLA-DMB, HLA-DOB, Hmga1, Hmgn3, Hnrnpf, Homer2, Hopx, Hoxb6, Hpcal4, Hpdl, Hsd17b8, Htr7, Htra3, Iapp, Idi1, Imp3, Igf2bp3, Igfbp5, Igsf10, Ikzf1, Ikzf3, Ikzf4, Il10ra, Il16, Il18r1,
Il21r, Il2ra, Il2rb, Il2rg, Il6ra, Inka1, Inpp5d, Insig1, Ints13, Ints6l, Irf5, Irf6, Irf8, Isg15, Itfg2, Itga4, Itga8, Itgae, Itgal, Itgb2, Itgb4, Itpr2, Itpripl1, Ivl, Jmjd7,
Kazn, Kcnab2, Kcnc2, Kcnh2, Kcnk1, Kcnk5, Kctd12, Rbp2, Kitl, Klhl4, Klhl42, Klrg1, Kmo, Kpna2, Kras, Kynu, Lama2, Laptm5, Lck, Lcp2, Ldb2, Leprot, Lepr, Letmd1, Lifr,
Lmo1, Lmo2, Loxl3, Lpcat2, Lpxn, Lrig3, Lrrc15, Lrrc25, Lsp1, Ltbr, Ly6e, Ly86, Ly9, Lyl1, Lyrm2, Lysmd2, Macroh2a2, Mad2l2, Maf, Mall, Man1c1, Man2a1, Map3k21, Mapk12, Marchf1,
Mcrip1, Mdk, Med21, Mertk, Mettl1, Mettl23, Mfap5, Mfng, Mical1, Miga1, Mlh1, Mmp14, MMP23B, Mob3a, Mob3b, Morf4l1, Mpp2, Mri1, Mrpl12, Mrpl20, Mrpl27, Mrpl40, Mrps35, Ms4a7, Mtdh,
Mtfr1l, Mxra8, Mydgf, Mylip, Myo1f, N4bp3, Naa38, Napsa, Ncf1, Ncf2, Ncf4, Nckap1l, Ncr1, Ndp, Ndufa9, Ndufaf5, Ndufaf8, Ndufb9, Ndufs5, Necap2, Nexmif, Nhlrc2, Niban1, Nicol1, Nkx2-3,
Nod1, Notch1, Nphp4, Nphs2, Npl, Npr2, Npy4r, Nqo1, Nrg4, Nrros, Nsmaf, Nt5c1a, Nt5c3b, Ntrk2, Nudcd1, Nup37, Nup62cl, Nxpe2, Obsl1, Olfm1, Olfml2a, Onecut3, Oprd1, Otulinl, P2ry13,
P2ry14, Paox, Paqr4, Parvg, Patz1, Pax6, Pcdh19, Pced1b, Pclo, Pcsk5, Pcsk9, Pdcd1, Pde3b, Pdgfc, Pdgfrb, Pdlim1, Pdlim4, Pdpn, Pdxk, Pdzrn4, Perp, Pgc, Phactr2, Phb2, Pheta2,
Pi16, Pi4k2a, Pik3cd, Pik3cg, Pik3ip1, Pik3r6, Pir, Pithd1, Pitpnm3, Pkdcc, Pkib, Pla2g7, Plaat3, Plbd1, Pld4, Plek, Plek2, Plekha5, Plekhf2, Plekhh2, Plxnb1, Plxnc1, Pnp, Pnrc2, Poc1b,
Postn, Ppfia4, Ppib, Ppie, Ppm1h, Ppp1r1b, Ppp2r2c, Prcp, Prdm16, Prex1, Prkag2, Prkcb, Prkch, Prkd1, Prom1, Prpf19, Prr15l, Prrx1, Psma1, Psma7, Psmb1, Psmb8, Ptafr, Ptar1, Ptbp3,
Ptch2, Ptger2, Pth1r, Pthlh, Ptp4a3, Ptpn18, Ptpn7, Ptprc, Ptprd, Ptprk, Ptpro, Pvrig, Pwwp3a, Pxk, Pmp22, Qars1, Qtman, Rab11fip4, Rab3il1, Rab8b, Rac2, Rack1, Rai2, Ramp3, Rapgef4,
Rars2, Rasal2, Rasal3, Rasgrf1, Rasgrp1, Rasgrp4, Rassf2, Rassf9, Rbm3, Rbms3, Rbp1, Rcn1, Rcbtb2, Rcl1, Rcsd1, Reps2, Rgs17, Rgs2, Rgs3, Rgs5, Rhbg, Rhoh, Rassf4, Rinl, Ripply3,
Rnase6, Rnf180, Rnf213, Rom1, Rpl10a, Rpl11, Rpl19, Rpl22, Rpl3, Rpl30, Rpl4, Rpl41, Rplp0, Rplp1, Rps15, Rps20, Rps25, Rps26, Rps27l, Rps3, Rps3a1, Rps5, Rps6, Rps7, Rps8,
Rpsa, Rraga, Rtcb, Rtraf, Runx3, Rxylt1, S1pr3, Sash3, Sbspon, Scara3, Scml4, Scn7a, Scn9a, Scpep1, Sdcbp, Sdhb, Sec61b, Selplg, Sema3a, Sema3b, Sema3d, Septin4, Septin6, Aig1, Sfxn5,
Sh2d5, Sh3bgrl3, Shank3, Shisa6, Sigirr, Sirpa, Sit1, Siva1, Skic8, Slamf8, Slc12a8, Slc13a3, Slc15a3, Slc16a11, Slc1a5, Slc25a3, Slc25a38, Slc26a9, Slc2a10, Slc37a4, Slc38a4, Slc39a14, Slc5a5, Slc9a7, Slco5a1,
Smim10l1, Smim7, Smpd2, Smu1, Snta1, Snu13, Snx20, Snx22, Snx6, Socs3, Sox5, Sp100, Spint1, Spock2, Spry1, Srgn, Sspn, Sstr2, Ssu72, St3gal6, St6galnac3, St8sia3, St8sia6, Stab1, Stard8,
Sting1, Stk38l, Stk39, Stoml2, Strap, Stx12, Sulf2, Suox, Susd3, Svep1, Syt13, Tacc1, Tacr1, Tbc1d16, Tbx15, Tbxas1, Tceal1, Tceal8, Tcf7, Tdrp, Tekt5, Tenm1, Tent5a, Tent5c, Tfpi2,
Thbs2, Thy1, Tifab, Tlcd4, Tll1, Tlr1, Tlr8, Tlr9, Tm6sf1, Tm7sf3, Tmed1, Tmed3, Tmem117, Tmem154, Tmem204, Tmem222, Tmem223, Tmem229b, Tmem234, Tmem254, Tmem26, Tmem268, Tmem273, Tmem45a, Tmem47,
Tmem50a, Tmem65, Tmem88, Tmod3, Tnfaip8l2, Tnfrsf13b, Tnfrsf9, Tnfsf11, Tnfsf8, Tomm5, Tppp, Traf3ip3, Trappc4, Trim2, Trim47, Trnau1ap, Trp53i11, Trpm6, Trpt1, Trpv2, Trpv4, Tshz1, Tshz3, Tspan13, Tspan6,
Ttc27, Ttc39b, Tubb3, Tubb4a, Twf2, Twist1, Twist2, Tyrobp, Ubash3b, Ube2q2, Upk1b, Uqcc6, Ushbp1, Vamp3, Vav1, Vsir, Vstm4, Was, Wdfy4, Wdr72, Wfdc2, Wnt10a, Wnt5a, Wwp1, Xcr1,
Xkr4, Zbtb47, Zbtb8a, Zcchc3, Zdhhc17, Zdhhc21, Zfp366, Zfp37, Zfp593, ZNF35, Znhit3, Zwint
